TCP1
Homo sapiens, Harmonizome dataset CM4AI KOLF21J CRISPRi Gene Perturbation Atlas

t-complex 1. The protein encoded by this gene is a molecular chaperone that is a member of the chaperonin containing TCP1 complex (CCT), also known as the TCP1 ring complex (TRiC). This complex consists of two identical stacked rings, each containing eight different proteins. Unfolded polypeptides enter the central cavity of the complex and are folded in an ATP-dependent manner. The complex folds various proteins, including actin and tubulin. Alternate transcriptional splice variants of this gene, encoding different isoforms, have been characterized. In addition, three pseudogenes that appear to be derived from this gene have been found. [provided by RefSeq, Jun 2010] (NCBI Entrez Gene Database, 6950)

Set type: gene perturbation
Association: gene-gene perturbation associations by differential expression of gene A following perturbation of gene B
Measurement: gene expression by RNA-seq

Increased expression (213):
OPRK1, SCEL, ANAPC2, FGF9, PRSS22, MLXIP, ANKRD63, SERPINI2, IL33, C11orf96, PSTPIP1, LOC107986837, MYADML2, C11orf42, PNPLA1, SNX31, GSDMA, EAPP, GCNT3, CNDP1, PTPRB, TBX10, RPS10, COG3, ACMSD,
ZIC1, SPINK6, CD1D, SLC46A2, ERAS, DPF3, FPR3, TBX22, TMPRSS11D, KIRREL2, CHADL, SLC5A7, SCN2B, TSGA13, MBLAC1, RUNDC3B, NAA16, SFTPD, SHE, TMEM79, TNS4, ATP8B4, CRYGN, FAM216B, MYO1D,
SPRR1B, SLC5A12, C11orf86, CASP4, ADTRP, AIFM3, NPSR1, KCNMB1, HSD3B7, TCL1A, SULT1A4, ZNF710, TSHZ1, OR2A25, IFIT1B, FYB1, PABIR2, GNGT2, OTOA, SAPCD1, CLDN16, TAFA3, ALX4, TENT5C, DNAI7,
MATCAP2, DRC5, C1orf232, NPIPA6, PNMA8C, LY6L, IHO1, CCNP, AJM1, MYZAP, WNT16, ZNF441, CCR6, CYP2F1, FAM43B, PCDHB10, DMP1, KLHL31, PCDHA3, CAPN14, CATSPERD, C1orf167, TPTE, GPR37L1, ABCA8,
HNRNPCL3, NDP, SDR16C5, FAM107A, HNF1B, VCX3A, OR4N2, MRC1, BAG6, CXCR5, GET4, DCLK2, CYP1A1, KLF1, WFDC1, C11orf16, KRTCAP2, GABRR3, ARR3, KLHL1, ACSM1, SCGB1A1, TMEM150B, TBPL2, ACSBG2,
FNDC8, MRLN, PLAT, CHST5, APBB3, RPS29, GDPD4, PSG8, RGS8, LGALS14, MEIS1, ABI3, CLEC18B, LY6G6C, MSMB, RASL11A, HK3, AGXT2, FOS, TEKT2, ALKBH7, ART1, KLK14, CFAP47, CHRNA2,
CHRNA6, SIDT1, RNASE9, TGM2, PPP1R3C, AOC1, C2orf78, TMEM215, ZNF404, TPPP, IRX1, TNFSF9, CENPW, MNX1, R3HDML, FXYD3, SPAG8, CHTF8, SPDEF, NMUR1, NELL1, ADRA1A, NOS2, BAIAP3, KLK11,
LRRC74B, TMEM86A, ASAH2, RTN4RL1, GPBAR1, IKZF3, TICAM1, KCNH4, THEM6, TIMP4, NUTM2B, CYP2J2, PTPN9, SOCS2, HGH1, CEP164, TMSB15A, AKAP1, ANXA3, TBP, KIRREL1, HLA-DMB, CLTC, SH3BGRL2, DDOST,
PRELID2, TNIP2, BAIAP2, RPL13A, DYNC1LI2, ZNRF3, CHRDL1, MATR3, SNCG, BAP1, BMPR1A, SSBP4, ADPRS

Decreased expression (132):
ARHGEF35 PPHLN1 NRN1L RBKS INMT CALCRL SHANK1 DPP4 CLSTN2 CAMKK1 IPO5 PIGQ CFAP44 SYNM POPDC1 HLA-DRA TMEM140 UNC5CL TOX2 KCNC3 TNFRSF10A RNF149 ASPH DHRS7 ZNF704
HAX1 DAB2IP GPATCH11 MYD88 DIO2 PDGFRL AKAP11 IFT38 FAM120B SNX18 PCP4 DCAF8 AMN1 PLEKHA6 GNL2 STIP1 KGD4 ITGA4 TMEM177 DENND6B PTPRN KCNE3 PCDHB16 PSD4 ABHD15
IDNK KRT86 GNAT2 RNPEPL1 C19orf25 DDR2 CCDC63 CACNA1I RNF169 H2BC10 HOMER2 ACTG2 PROKR2 TSSK6 TCP11L2 FAM194C FYB2 NOD2 ZNF337 NBPF8 CPM TPPP2 CCDC159 ZNF57 CD53
TRIM56 CSRNP1 FOXM1 GRIN3A ZCCHC18 MUC4 CCDC177 SLC28A1 ZNF396 TSKS ATP10B MYH7B TTC29 S100A4 GLB1L3 MORN1 EML4 PARP11 DOCK8 ALG3 FARP1 KAT2B HSPA12B CALHM6 LAMA4
PIGM VSIG1 COL9A2 SIGLEC10 PROK2 PAOX GABRA2 OTUB2 TIMM9 MROH7 EFEMP2 ACVR2A ZZEF1 MYCN TAGLN2 DCAF13 LDLRAD3 C19orf53 EXOC2 SQLE BEGAIN MSR1 CAMK2N2 TOX3 NDNF
WDR91 MLEC KCP FUT4 SLC16A14 UFM1 SSTR2
